Set: SERF2
Organism: Homo sapiens
Source: Harmonizome dataset CM4AI KOLF21J CRISPRi Gene Perturbation Atlas
Set type: gene perturbation
Association: gene-gene perturbation associations by differential expression of gene A following perturbation of gene B
Measurement: gene expression by RNA-seq
small EDRK-rich factor 2.  (NCBI Entrez Gene Database, 10169)

Increased expression (309):
FOXL1, TMEM176B, PGAM4, ZNF467, HGD, MITF, HES3, SSTR1, OR2B6, VDR, OR2AG2, SULT1A2, HNRNPA1L2, FSD2, CD209, SPINK6, IGFL2, MYT1L, GPR75, CST11, CFAP74, SOX1, CSRP1, ASB15, CARD18,
WDR87, SACK1A, RXFP1, ADGRE5, ALOX15, ADAD2, PECAM1, IDUA, CRYGN, PTK6, B3GNT6, MMP28, DIO3, TAS2R10, RASSF6, LGALS4, GALR3, OVCH2, RPEL1, CHRNB3, FOXJ1, ADAT3, ANKK1, LYNX1, CA1,
REN, SERF1A, SUSD2, UBE2U, GADL1, PTGER1, GNAT1, TMEM217, RPS6KA4, CRH, FAM229A, NR4A3, PLVAP, LOC124900192, DERPC, CCDC9B, TMOD4, PCDHGA9, OR10H3, CLDN14, TMIGD1, FMOD, WDR64, OR1C1, MYL10,
SPATA25, OR51M1, MYOCOS, PLAAT4, TASL, LRTM3, THSD8, ANKRD42-DT, MAP3K4-AS1, C17orf113, LOC124902436, PVALEF, RHEX, ACP7, POU2AF2, PEAK3, TENT5D, CCDC163, SELL, KCND3, SCRT2, C10orf67, SLC22A25, PEX12, AKR1D1,
TUBA3E, PTPRQ, GGT5, PRB4, OR2A7, SMPDL3A, SLC22A10, KLHL34, OR2A12, HAPLN1, IL6, FAM228A, DYNAP, FRK, FGFBP2, RGS22, GLIPR1L2, EXOC3L1, PRR4, NPFF, C1QL2, SH3TC2, TPTE, TLR3, AKAP3,
UBXN10, IL12A, CRYBA1, ZMYND15, KCNV1, TMEM150B, PTPN20, EGR2, CDK20, MROH8, OR13A1, TMIGD3, GPR62, SLC7A7, RNF207, AMN, PSORS1C1, ACSBG2, PRRX1, C5AR1, TPPP3, ACOX2, CCDC158, BCO1, ANKRD63,
TRIM55, TRIM50, NOX1, MAMLD1, PAGE1, TBC1D10C, NPHS2, FRAT1, GRK7, MAMDC4, SLA2, PLET1, EVPLL, LMNTD1, SLC13A5, PCDHGA7, CSTA, TBXA2R, C6orf163, SLC52A1, SLITRK3, TAS2R43, GGN, RAB7B, CDCP2,
NKPD1, LY6G6D, EFCC1, SLC25A34, PADI1, FRMPD1, ISLR2, FXYD3, RHOJ, RAMP3, GCNT3, ARID5A, ALOX12B, HPGDS, OTP, PCDHGA11, BTBD18, TPH1, CALY, DCT, ITPKA, SYTL4, PLCD4, LCP2, APOL6,
AKR7A3, BLOC1S3, CHRM1, WBP2NL, PXT1, HTR4, LHB, SLC38A8, ALLC, FLRT3, GPC3, OXTR, CYP19A1, ADCYAP1R1, PPP1R17, PHF10, EIF3E, RNASE1, INHBC, TMEM31, QARS1, ZSCAN2, DUSP16, HOOK2, RAB8B,
FXN, RPL23, OSBP2, MAK16, HADHA, RPA1, IRF2BP1, SLAIN1, KIAA0319, VEZT, LDHD, LDB3, ZNF37A, GNG4, NDUFB10, SCGB2B2, DHX32, GET4, ADCY10, ADAM8, ALG10, NIPAL2, ADPRH, SPICP3, NR1D1,
NUCB2, DDT, HOOK1, CCDC82, TTC38, ELOC, ZBTB40, PLEKHM3, TAF2, SWI5, HELLS, SRBD1, WDR83, ALG1, TMEM181, RPS12, RPL23A, LOC122455342, ZNF207, COX8A, SCRN2, POLR2J3, RNF187, ARMH3, RHOF,
WNT2B, MBOAT7, CNNM3, LHFPL1, PHAF1, SDE2, GMPPB, ADGRG6, EOLA2, ZDHHC1, C15orf40, BBS7, ZNF280C, IDS, DDOST, RPSA, CAPN2, RASL11B, UTRN, ZSWIM5, BRD7, TOMM22, ZNF695, RFT1, SNX2,
ZDHHC21, EXTL3, PROSER2, CCDC107, ST3GAL5, STAU1, DCUN1D4, ERG, FCHO2

Decreased expression (142):
- EOGT (EGF domain specific O-linked N-acetylglucosamine transferase)
- PANX2 (pannexin 2)
- COLEC11 (collectin subfamily member 11)
- ZNF513 (zinc finger protein 513)
- SHD (Src homology 2 domain containing transforming protein D)
- DPY19L3 (dpy-19 like C-mannosyltransferase 3)
- ZNF600 (zinc finger protein 600)
- DEF6 (DEF6 guanine nucleotide exchange factor)
- SERF2 (small EDRK-rich factor 2)
- PTGES3L (prostaglandin E synthase 3 like)
- BICD1 (BICD cargo adaptor 1)
- RGPD6 (RANBP2 like and GRIP domain containing 6)
- CCR10 (C-C motif chemokine receptor 10)
- BRICD5 (BRICHOS domain containing 5)
- ZNF324 (zinc finger protein 324)
- CIART (circadian associated repressor of transcription)
- NOL3 (nucleolar protein 3)
- DNAAF3 (dynein axonemal assembly factor 3)
- IL18R1 (interleukin 18 receptor 1)
- GAD1 (glutamate decarboxylase 1)
- ZNF563 (zinc finger protein 563)
- FLT4 (fms related receptor tyrosine kinase 4)
- TCF7 (transcription factor 7)
- ZNF404 (zinc finger protein 404)
- CHAD (chondroadherin)
- NCAN (neurocan)
- CCDC63 (coiled-coil domain containing 63)
- CAPN3 (calpain 3)
- ALX1 (ALX homeobox 1)
- MASP2 (MBL associated serine protease 2)
- GPR87 (G protein-coupled receptor 87)
- HJV (hemojuvelin BMP co-receptor)
- ABHD15 (abhydrolase domain containing 15)
- ADGRB1 (adhesion G protein-coupled receptor B1)
- IRF2-DT (IRF2 divergent transcript)
- EQTN (equatorin)
- PROKR2 (prokineticin receptor 2)
- LRRTM1 (leucine rich repeat transmembrane neuronal 1)
- HGF (hepatocyte growth factor)
- RUNDC3A (RUN domain containing 3A)
- TRPC3 (transient receptor potential cation channel subfamily C member 3)
- LIX1L (limb and CNS expressed 1 like)
- LAT (linker for activation of T cells)
- WIF1 (Wnt inhibitory factor 1)
- GPR68 (G protein-coupled receptor 68)
- ZDHHC11B (zDHHC palmitoyltransferase 11B (putative))
- TULP2 (TUB like protein 2)
- TEKT3 (tektin 3)
- MUC19 (mucin 19, oligomeric (gene/pseudogene))
- PAQR6 (progestin and adipoQ receptor family member 6)
- PNMT (phenylethanolamine N-methyltransferase)
- CYP4Z1 (cytochrome P450 family 4 subfamily Z member 1)
- ZNF841 (zinc finger protein 841)
- DNAJC12 (DnaJ heat shock protein family (Hsp40) member C12)
- SLC47A1 (solute carrier family 47 member 1)
- BHLHA15 (basic helix-loop-helix family member a15)
- PCDHGB6 (protocadherin gamma subfamily B, 6)
- TBC1D8B (TBC1 domain family member 8B)
- MPZ (myelin protein zero)
- TESK1 (testis associated actin remodelling kinase 1)
- GPAT4 (glycerol-3-phosphate acyltransferase 4)
- INPP4B (inositol polyphosphate-4-phosphatase type II B)
- TMEM129 (transmembrane protein 129, E3 ubiquitin ligase)
- RWDD2B (RWD domain containing 2B)
- PLEKHA7 (pleckstrin homology domain containing A7)
- TEX264 (testis expressed 264, ER-phagy receptor)
- SSBP2 (single stranded DNA binding protein 2)
- DR1 (down-regulator of transcription 1)
- CTBS (chitobiase)
- ENC1 (ectodermal-neural cortex 1)
- AGO4 (argonaute RISC component 4)
- CFAP36 (cilia and flagella associated protein 36)
- SLC35F1 (solute carrier family 35 member F1)
- ATF7IP (activating transcription factor 7 interacting protein)
- EPC1 (enhancer of polycomb 1)
- VPS11 (VPS11 core subunit of CORVET and HOPS complexes)
- UCMA (upper zone of growth plate and cartilage matrix associated)
- GPR137C (G protein-coupled receptor 137C)
- KIF25 (kinesin family member 25)
- MMP23B (matrix metallopeptidase 23B)
- SOX12 (SRY-box transcription factor 12)
- IFI30 (IFI30 lysosomal thiol reductase)
- LRP1 (LDL receptor related protein 1)
- CPSF3 (cleavage and polyadenylation specific factor 3)
- DUSP1 (dual specificity phosphatase 1)
- MEDAG (mesenteric estrogen dependent adipogenesis)
- CUBN (cubilin)
- GLO1 (glyoxalase I)
- ODF2 (outer dense fiber of sperm tails 2)
- DPP7 (dipeptidyl peptidase 7)
- RB1 (RB transcriptional corepressor 1)
- CSNK2B (casein kinase 2 beta)
- TAPBP (TAP binding protein)
- TMEM265 (transmembrane protein 265)
- PRELID3B (PRELI domain containing 3B)
- DHPS (deoxyhypusine synthase)
- SHOC2 (SHOC2 leucine rich repeat scaffold protein)
- HMGCS1 (3-hydroxy-3-methylglutaryl-CoA synthase 1)
- STPG2 (sperm tail PG-rich repeat containing 2)
- CIAO3 (cytosolic iron-sulfur assembly component 3)
- SHISA4 (shisa family member 4)
- FRS3 (fibroblast growth factor receptor substrate 3)
- C12orf56 (chromosome 12 open reading frame 56)
- VCAN (versican)
- C18orf54 (chromosome 18 open reading frame 54)
- ZNF793 (zinc finger protein 793)
- PKMYT1 (protein kinase, membrane associated tyrosine/threonine 1)
- ZBTB46 (zinc finger and BTB domain containing 46)
- IFT122 (intraflagellar transport 122)
- LGI2 (leucine rich repeat LGI family member 2)
- SLC25A40 (solute carrier family 25 member 40)
- RADX (RPA1 related single stranded DNA binding protein, X-linked)
- EYA2 (EYA transcriptional coactivator and phosphatase 2)
- JAKMIP3 (Janus kinase and microtubule interacting protein 3)
- PAQR9 (progestin and adipoQ receptor family member 9)
- TMCC2 (transmembrane and coiled-coil domain family 2)
- ZNF165 (zinc finger protein 165)
- SPN (sialophorin)
- PDGFRA (platelet derived growth factor receptor alpha)
- ZNF770 (zinc finger protein 770)
- CYB561 (cytochrome b561)
- PARD3 (par-3 family cell polarity regulator)
- CDK4 (cyclin dependent kinase 4)
- MROH1 (maestro heat like repeat family member 1)
- SHANK1 (SH3 and multiple ankyrin repeat domains 1)
- TEC (tec protein tyrosine kinase)
- RIGI (RNA sensor RIG-I)
- GPC1 (glypican 1)
- ANKS3 (ankyrin repeat and sterile alpha motif domain containing 3)
- GPR173 (G protein-coupled receptor 173)
- LAMP1 (lysosome associated membrane protein 1)
- ZFP36L2 (ZFP36 like 2 zinc finger CCCH-type)
- ZNF34 (zinc finger protein 34)
- ARMC3 (armadillo repeat containing 3)
- VPS37A (VPS37A subunit of ESCRT-I)
- CCND2 (cyclin D2)
- ZNF254 (zinc finger protein 254)
- C8orf82 (chromosome 8 open reading frame 82)
- POP5 (POP5 ribonuclease P/MRP subunit)
- EBPL (EBP like)
- PPP1R16B (protein phosphatase 1 regulatory subunit 16B)
- PEBP1 (phosphatidylethanolamine binding protein 1)
